Organism: Homo sapiens
Source: Harmonizome dataset Tahoe Therapeutics Tahoe 100M Perturbation Atlas
Set type: drug perturbation
Association: gene-drug perturbation associations by differential expression of gene following drug perturbation
Measurement: gene expression by RNA-seq

Increased expression (100):
- KRT8 (keratin 8)
- ABTB2 (ankyrin repeat and BTB domain containing 2)
- HNRNPA2B1 (heterogeneous nuclear ribonucleoprotein A2/B1)
- CTNNB1 (catenin beta 1)
- EPS8 (EGFR pathway substrate 8, signaling adaptor)
- ZNF292 (zinc finger protein 292)
- PPP1R15A (protein phosphatase 1 regulatory subunit 15A)
- ACTG1 (actin gamma 1)
- MKLN1 (muskelin 1)
- NCKAP1 (NCK associated protein 1)
- SDC4 (syndecan 4)
- FXR1 (FMR1 autosomal homolog 1)
- MED13L (mediator complex subunit 13L)
- ANKRD11 (ankyrin repeat domain 11)
- NPM1 (nucleophosmin 1)
- HSPA8 (heat shock protein family A (Hsp70) member 8)
- MATR3 (matrin 3)
- DYRK1A (dual specificity tyrosine phosphorylation regulated kinase 1A)
- RAD21 (RAD21 cohesin complex component)
- HNRNPA1 (heterogeneous nuclear ribonucleoprotein A1)
- RBM39 (RNA binding motif protein 39)
- UBQLN1 (ubiquilin 1)
- EIF4A2 (eukaryotic translation initiation factor 4A2)
- KDM6A (lysine demethylase 6A)
- CCNL1 (cyclin L1)
- PUM2 (pumilio RNA binding family member 2)
- DSPP (dentin sialophosphoprotein)
- PICALM (phosphatidylinositol binding clathrin assembly protein)
- HSP90B1 (heat shock protein 90 beta family member 1)
- NAMPT (nicotinamide phosphoribosyltransferase)
- PLEC (plectin)
- EEF1A1 (eukaryotic translation elongation factor 1 alpha 1)
- RBM33 (RNA binding motif protein 33)
- MYH9 (myosin heavy chain 9)
- ARHGEF12 (Rho guanine nucleotide exchange factor 12)
- MEF2A (myocyte enhancer factor 2A)
- PCBP2 (poly(rC) binding protein 2)
- MTMR3 (myotubularin related protein 3)
- LUC7L3 (LUC7 like 3 pre-mRNA splicing factor)
- HSP90AB1 (heat shock protein 90 alpha family class B member 1)
- KMT2E (lysine methyltransferase 2E (inactive))
- SUCO (SUN domain containing ossification factor)
- TBL1XR1 (TBL1X/Y related 1)
- HSP90AA1 (heat shock protein 90 alpha family class A member 1)
- HNRNPA3 (heterogeneous nuclear ribonucleoprotein A3)
- TFG (trafficking from ER to golgi regulator)
- YAP1 (Yes1 associated transcriptional regulator)
- TUFT1 (tuftelin 1)
- TRA2A (transformer 2 alpha homolog)
- B4GALT5 (beta-1,4-galactosyltransferase 5)
- LMTK2 (lemur tail kinase 2)
- USP3 (ubiquitin specific peptidase 3)
- RAB1A (RAB1A, member RAS oncogene family)
- SET (SET nuclear proto-oncogene)
- PTK2 (protein tyrosine kinase 2)
- SPTBN1 (spectrin beta, non-erythrocytic 1)
- OLA1 (Obg like ATPase 1)
- ITGB1 (integrin subunit beta 1)
- AKAP13 (A-kinase anchoring protein 13)
- TPM3 (tropomyosin 3)
- ARHGAP26 (Rho GTPase activating protein 26)
- RAD23B (RAD23 nucleotide excision repair protein B)
- OGA (O-GlcNAcase)
- UBR5 (ubiquitin protein ligase E3 component n-recognin 5)
- HNRNPH1 (heterogeneous nuclear ribonucleoprotein H1)
- RHEB (Ras homolog, mTORC1 binding)
- RPS6 (ribosomal protein S6)
- SPAG9 (sperm associated antigen 9)
- FAR1 (fatty acyl-CoA reductase 1)
- ACSL3 (acyl-CoA synthetase long chain family member 3)
- EZH2 (enhancer of zeste 2 polycomb repressive complex 2 subunit)
- DCBLD2 (discoidin, CUB and LCCL domain containing 2)
- CAPZA2 (capping actin protein of muscle Z-line subunit alpha 2)
- DIAPH1 (diaphanous related formin 1)
- DNAJC5 (DnaJ heat shock protein family (Hsp40) member C5)
- YWHAQ (tyrosine 3-monooxygenase/tryptophan 5-monooxygenase activation protein theta)
- RPL4 (ribosomal protein L4)
- GOLGA4 (golgin A4)
- HSPA5 (heat shock protein family A (Hsp70) member 5)
- WAC (WW domain containing adaptor with coiled-coil)
- HELLS (helicase, lymphoid specific)
- HMGB2 (high mobility group box 2)
- FHIP1A (FHF complex subunit HOOK interacting protein 1A)
- DIDO1 (death inducer-obliterator 1)
- MYL6 (myosin light chain 6)
- CRY1 (cryptochrome circadian regulator 1)
- HYCC1 (hyccin PI4KA lipid kinase complex subunit 1)
- AFDN (afadin, adherens junction formation factor)
- VAPA (VAMP associated protein A)
- GLS2 (glutaminase 2)
- DDX3X (DEAD-box helicase 3 X-linked)
- ELF2 (E74 like ETS transcription factor 2)
- SEMA3B (semaphorin 3B)
- CTNND1 (catenin delta 1)
- MAPRE1 (microtubule associated protein RP/EB family member 1)
- PSMD14 (proteasome 26S subunit, non-ATPase 14)
- POLA1 (DNA polymerase alpha 1, catalytic subunit)
- LRRFIP2 (LRR binding FLII interacting protein 2)
- CNOT4 (CCR4-NOT transcription complex subunit 4)
- NEDD4L (NEDD4 like E3 ubiquitin protein ligase)

Decreased expression (100):
- MAML2 (mastermind like transcriptional coactivator 2)
- EGR1 (early growth response 1)
- EZR (ezrin)
- LOC102724023 (glutamine amidotransferase class 1 domain containing 3B)
- TMSB10 (thymosin beta 10)
- MACC1 (MET transcriptional regulator MACC1)
- ZMYND8 (zinc finger MYND-type containing 8)
- PTMA (prothymosin alpha)
- EHBP1 (EH domain binding protein 1)
- GPRC5A (G protein-coupled receptor class C group 5 member A)
- FTL (ferritin light chain)
- AGAP1 (ArfGAP with GTPase domain, ankyrin repeat and PH domain 1)
- SCD (stearoyl-CoA desaturase)
- FTH1 (ferritin heavy chain 1)
- SLC38A1 (solute carrier family 38 member 1)
- H1-0 (H1.0 linker histone)
- DLG1 (discs large MAGUK scaffold protein 1)
- ATP1A4 (ATPase Na+/K+ transporting subunit alpha 4)
- PPDPF (pancreatic progenitor cell differentiation and proliferation factor)
- P4HA1 (prolyl 4-hydroxylase subunit alpha 1)
- ZBTB20 (zinc finger and BTB domain containing 20)
- SERPINE2 (serpin family E member 2)
- CLDN4 (claudin 4)
- TAF1D (TATA-box binding protein associated factor, RNA polymerase I subunit D)
- CUX1 (cut like homeobox 1)
- SVIL (supervillin)
- CDC42BPA (CDC42 binding protein kinase alpha)
- PABPC1 (poly(A) binding protein cytoplasmic 1)
- NEBL (nebulette)
- GAPDH (glyceraldehyde-3-phosphate dehydrogenase)
- LDHA (lactate dehydrogenase A)
- NDRG1 (N-myc downstream regulated 1)
- RPL18 (ribosomal protein L18)
- IRF2BP2 (interferon regulatory factor 2 binding protein 2)
- S100A6 (S100 calcium binding protein A6)
- SLC2A3 (solute carrier family 2 member 3)
- NFIA (nuclear factor I A)
- IFITM1 (interferon induced transmembrane protein 1)
- KRT19 (keratin 19)
- NFAT5 (nuclear factor of activated T cells 5)
- SOX4 (SRY-box transcription factor 4)
- GCC2 (GRIP and coiled-coil domain containing 2)
- TMEM123 (transmembrane protein 123)
- PLSCR1 (phospholipid scramblase 1)
- SLC2A1 (solute carrier family 2 member 1)
- PATJ (PATJ crumbs cell polarity complex component)
- CENPF (centromere protein F)
- ZFP36L2 (ZFP36 like 2 zinc finger CCCH-type)
- SMARCC1 (SWI/SNF related BAF chromatin remodeling complex subunit C1)
- ESYT2 (extended synaptotagmin 2)
- KRT18 (keratin 18)
- LOC112694756 (uncharaterized LOC112694756)
- PTPRN2 (protein tyrosine phosphatase receptor type N2)
- ZFP36L1 (ZFP36 like 1 zinc finger CCCH-type)
- ADNP (activity dependent neuroprotector homeobox)
- RNF43 (ring finger protein 43)
- CADPS (calcium dependent secretion activator)
- RPS24 (ribosomal protein S24)
- EDN1 (endothelin 1)
- FAT1 (FAT atypical cadherin 1)
- IER3 (immediate early response 3)
- PERP (p53 apoptosis effector related to PMP22)
- EPB41L1 (erythrocyte membrane protein band 4.1 like 1)
- RSF1 (remodeling and spacing factor 1)
- UBE2C (ubiquitin conjugating enzyme E2 C)
- MIDN (midnolin)
- SLC12A2 (solute carrier family 12 member 2)
- TUBB (tubulin beta class I)
- NUCKS1 (nuclear casein kinase and cyclin dependent kinase substrate 1)
- ETV6 (ETS variant transcription factor 6)
- KDM7A (lysine demethylase 7A)
- BCL2L1 (BCL2 like 1)
- FRMD5 (FERM domain containing 5)
- PHF14 (PHD finger protein 14)
- SLC38A2 (solute carrier family 38 member 2)
- FOS (Fos proto-oncogene, AP-1 transcription factor subunit)
- CTDSPL (CTD small phosphatase like)
- CD55 (CD55 molecule (Cromer blood group))
- TRIM56 (tripartite motif containing 56)
- SON (SON DNA and RNA binding protein)
- BTG1 (BTG anti-proliferation factor 1)
- PARP14 (poly(ADP-ribose) polymerase family member 14)
- NF1 (neurofibromin 1)
- SNTB1 (syntrophin beta 1)
- MGAT5 (alpha-1,6-mannosylglycoprotein 6-beta-N-acetylglucosaminyltransferase)
- MYOF (myoferlin)
- GTF2IRD1 (GTF2I repeat domain containing 1)
- CTSD (cathepsin D)
- ANKIB1 (ankyrin repeat and IBR domain containing 1)
- PCSK5 (proprotein convertase subtilisin/kexin type 5)
- ATXN2 (ataxin 2)
- FNBP4 (formin binding protein 4)
- LARS1 (leucyl-tRNA synthetase 1)
- ZBTB7A (zinc finger and BTB domain containing 7A)
- ID1 (inhibitor of DNA binding 1)
- THOC2 (THO complex subunit 2)
- CMTM7 (CKLF like MARVEL transmembrane domain containing 7)
- ROCK2 (Rho associated coiled-coil containing protein kinase 2)
- ST14 (ST14 transmembrane serine protease matriptase)
- EPCAM (epithelial cell adhesion molecule)

Set: Cytarabine (hydrochloride)_SW1417
Cytarabine (hydrochloride) perturbation in SW1417 cell line (Tahoe Therapeutics)
